Gene list: Tetracycline (hydrochloride)_BT-474
Species: Homo sapiens
Database: Harmonizome dataset Tahoe Therapeutics Tahoe 100M Perturbation Atlas
Description: Tetracycline (hydrochloride) perturbation in BT-474 cell line (Tahoe Therapeutics)
Set type: drug perturbation
Association: gene-drug perturbation associations by differential expression of gene following drug perturbation
Measurement: gene expression by RNA-seq

Increased expression (100):
FTH1, HSP90AA1, RPS3, RPL23, MDM2, CEMIP, TMEM165, NDRG1, MT2A, RNF19A, RPL12, FTL, ENO1, LDHA, FAM13A, CALM1, KMT2E, RPL17-C18orf32, TPT1, RPS27, RPS12, RPL9, RPS6, GBE1, RPS2,
ZNF292, BNIP3L, ANXA2, ANKRD12, HILPDA, TMEM45B, RPL7, RPL35, RPL13A, RPL18, ESYT2, COX6C, RPLP0, RNASEH2A, COX8A, CD46, S100A8, MUCL1, UQCRB, RTN4, AKAP9, RPS25, KMT5B, PRRC2C, ACSS2,
TMSB10, RAB6A, EGR1, DDIT4, S100P, RPLP2, RPL11, RPL7A, RPL10A, RPL5, PRELID2, HMGB2, DHX40, MUC6, SREK1, MKRN1, DHRS7, SERF2, VMP1, VIM, RPL37, RPS8, COXFA4, RPLP1, WDR45B,
RPL36, ZBTB20, RPS13, MIEN1, STC1, RPL21, JMY, FAM162A, PHF3, WDR26, SRRM2, SLC25A5, MIMS1, ZNRF2, WSB1, RNF24, S100A14, RAI1, RACK1, KDM7A, ATP1A4, RPS17, TXNIP, TMED2, RPS20

Decreased expression (100):
- CDK12 (cyclin dependent kinase 12)
- ACACA (acetyl-CoA carboxylase alpha)
- THSD4 (thrombospondin type 1 domain containing 4)
- IGFBP5 (insulin like growth factor binding protein 5)
- UBC (ubiquitin C)
- AHNAK (AHNAK nucleoprotein)
- PTPRK (protein tyrosine phosphatase receptor type K)
- GAPDH (glyceraldehyde-3-phosphate dehydrogenase)
- PARP14 (poly(ADP-ribose) polymerase family member 14)
- ACTG1 (actin gamma 1)
- SHANK2 (SH3 and multiple ankyrin repeat domains 2)
- CATSPERB (catsper channel auxiliary subunit beta)
- CCND1 (cyclin D1)
- ITCH (itchy E3 ubiquitin protein ligase)
- LASP1 (LIM and SH3 protein 1)
- VCP (valosin containing protein)
- INPP4B (inositol polyphosphate-4-phosphatase type II B)
- ZMYND8 (zinc finger MYND-type containing 8)
- TRPS1 (transcriptional repressor GATA binding 1)
- EHMT1 (euchromatic histone lysine methyltransferase 1)
- AGAP1 (ArfGAP with GTPase domain, ankyrin repeat and PH domain 1)
- CTNNA1 (catenin alpha 1)
- LPP (LIM domain containing preferred translocation partner in lipoma)
- ENAH (ENAH actin regulator)
- TMSB4X (thymosin beta 4 X-linked)
- KRT8 (keratin 8)
- PPP6R3 (protein phosphatase 6 regulatory subunit 3)
- TRIO (trio Rho guanine nucleotide exchange factor)
- NEDD4L (NEDD4 like E3 ubiquitin protein ligase)
- DNAH14 (dynein axonemal heavy chain 14)
- PRRC2B (proline rich coiled-coil 2B)
- PBX1 (PBX homeobox 1)
- MLLT6 (MLLT6, PHD finger containing)
- SP100 (SP100 nuclear body protein)
- ANKRD11 (ankyrin repeat domain 11)
- LARGE1 (LARGE xylosyl- and glucuronyltransferase 1)
- ABCC3 (ATP binding cassette subfamily C member 3)
- TBL1XR1 (TBL1X/Y related 1)
- KIAA1217 (KIAA1217)
- ZFAND3 (zinc finger AN1-type containing 3)
- PATJ (PATJ crumbs cell polarity complex component)
- HSPA5 (heat shock protein family A (Hsp70) member 5)
- PMEPA1 (prostate transmembrane protein, androgen induced 1)
- HMGCS1 (3-hydroxy-3-methylglutaryl-CoA synthase 1)
- DDX5 (DEAD-box helicase 5)
- TRPC4AP (transient receptor potential cation channel subfamily C member 4 associated protein)
- DENND1A (DENN domain containing 1A)
- NAALADL2 (N-acetylated alpha-linked acidic dipeptidase like 2)
- RRBP1 (ribosome binding protein 1)
- GSE1 (Gse1 coiled-coil protein)
- NRIP1 (nuclear receptor interacting protein 1)
- RBM47 (RNA binding motif protein 47)
- PLSCR1 (phospholipid scramblase 1)
- STAU1 (staufen double-stranded RNA binding protein 1)
- ZNFX1 (zinc finger NFX1-type containing 1)
- PDLIM5 (PDZ and LIM domain 5)
- KRT7 (keratin 7)
- STAT1 (signal transducer and activator of transcription 1)
- PTK2 (protein tyrosine kinase 2)
- HNRNPA2B1 (heterogeneous nuclear ribonucleoprotein A2/B1)
- DUSP16 (dual specificity phosphatase 16)
- DDX60L (DExD/H-box 60 like)
- ARFGEF2 (ARF guanine nucleotide exchange factor 2)
- RIMS2 (regulating synaptic membrane exocytosis 2)
- GRB7 (growth factor receptor bound protein 7)
- POTEF (POTE ankyrin domain family member F)
- SETX (senataxin)
- LARP4B (La ribonucleoprotein 4B)
- HLA-C (major histocompatibility complex, class I, C)
- SLC24A3 (solute carrier family 24 member 3)
- GMDS (GDP-mannose 4,6-dehydratase)
- CTNND1 (catenin delta 1)
- IFIH1 (interferon induced with helicase C domain 1)
- HNRNPU (heterogeneous nuclear ribonucleoprotein U)
- ACTN4 (actinin alpha 4)
- NCOA6 (nuclear receptor coactivator 6)
- PARD3 (par-3 family cell polarity regulator)
- IFI6 (interferon alpha inducible protein 6)
- SMYD3 (SET and MYND domain containing 3)
- EFNA5 (ephrin A5)
- UBR5 (ubiquitin protein ligase E3 component n-recognin 5)
- MSI2 (musashi RNA binding protein 2)
- PRKCA (protein kinase C alpha)
- CCSER1 (coiled-coil serine rich protein 1)
- HNRNPC (heterogeneous nuclear ribonucleoprotein C)
- MBD4 (methyl-CpG binding domain 4, DNA glycosylase)
- PSMD3 (proteasome 26S subunit, non-ATPase 3)
- GNB1 (G protein subunit beta 1)
- MYH9 (myosin heavy chain 9)
- RPS6KB1 (ribosomal protein S6 kinase B1)
- CD164 (CD164 molecule)
- POLA1 (DNA polymerase alpha 1, catalytic subunit)
- PAWR (pro-apoptotic WT1 regulator)
- LGALS12 (galectin 12)
- MYO5B (myosin VB)
- ASAP1 (ArfGAP with SH3 domain, ankyrin repeat and PH domain 1)
- H1-0 (H1.0 linker histone)
- FARP1 (FERM, ARH/RhoGEF and pleckstrin domain protein 1)
- PLCB1 (phospholipase C beta 1)
- ZHX2 (zinc fingers and homeoboxes 2)
